Organism: Homo sapiens
Source: Harmonizome dataset CMAP Signatures of Differentially Expressed Genes for Small Molecules
Set type: small molecule perturbation
Association: gene-small molecule associations by differential expression of gene following small molecule perturbation
Measurement: gene expression by microarray

Increased expression (100):
- FUT6 (fucosyltransferase 6)
- PXN (paxillin)
- CDH11 (cadherin 11)
- GJA8 (gap junction protein alpha 8)
- RAD23B (RAD23 nucleotide excision repair protein B)
- ITGA7 (integrin subunit alpha 7)
- MRTFA (myocardin related transcription factor A)
- FCMR (Fc mu receptor)
- RAB11B (RAB11B, member RAS oncogene family)
- VPS13B (vacuolar protein sorting 13 homolog B)
- KRT83 (keratin 83)
- CXXC4 (CXXC finger protein 4)
- ZNF137P (zinc finger protein 137, pseudogene)
- CNR2 (cannabinoid receptor 2)
- SLC35G2 (solute carrier family 35 member G2)
- NME5 (NME/NM23 family member 5)
- SPTB (spectrin beta, erythrocytic)
- ZNF589 (zinc finger protein 589)
- KCNAB2 (potassium voltage-gated channel subfamily A regulatory beta subunit 2)
- GLS (glutaminase)
- KCNJ5 (potassium inwardly rectifying channel subfamily J member 5)
- MAP1B (microtubule associated protein 1B)
- MAFF (MAF bZIP transcription factor F)
- SLC17A7 (solute carrier family 17 member 7)
- SERPINB8 (serpin family B member 8)
- NR4A1 (nuclear receptor subfamily 4 group A member 1)
- ACP3 (acid phosphatase 3)
- DNASE2B (deoxyribonuclease 2 beta)
- RAB6B (RAB6B, member RAS oncogene family)
- ANKRD55 (ankyrin repeat domain 55)
- SHFL (shiftless antiviral inhibitor of ribosomal frameshifting)
- SDC2 (syndecan 2)
- FLRT2 (fibronectin leucine rich transmembrane protein 2)
- EPHB2 (EPH receptor B2)
- OR7E156P (olfactory receptor family 7 subfamily E member 156 pseudogene)
- KCTD17 (potassium channel tetramerization domain containing 17)
- ATG10 (autophagy related 10)
- PTPRO (protein tyrosine phosphatase receptor type O)
- UTP18 (UTP18 small subunit processome component)
- VIPR1 (vasoactive intestinal peptide receptor 1)
- TCF3 (transcription factor 3)
- IGL (immunoglobulin lambda locus)
- RRAGB (Ras related GTP binding B)
- CNMD (chondromodulin)
- NR6A1 (nuclear receptor subfamily 6 group A member 1)
- TPM3 (tropomyosin 3)
- TIGD6 (tigger transposable element derived 6)
- MIER2 (MIER family member 2)
- HRH2 (histamine receptor H2)
- CDH19 (cadherin 19)
- SERHL2 (serine hydrolase like 2)
- AHNAK2 (AHNAK nucleoprotein 2)
- SERPINE2 (serpin family E member 2)
- CLEC2B (C-type lectin domain family 2 member B)
- ACAA2 (acetyl-CoA acyltransferase 2)
- CDH8 (cadherin 8)
- IGHMBP2 (immunoglobulin mu DNA binding protein 2)
- MUC3B (mucin 3B, cell surface associated)
- MMP11 (matrix metallopeptidase 11)
- RGS14 (regulator of G protein signaling 14)
- H3C11 (H3 clustered histone 11)
- UGT8 (UDP glycosyltransferase 8)
- ZNF175 (zinc finger protein 175)
- MMP17 (matrix metallopeptidase 17)
- CEBPD (CCAAT enhancer binding protein delta)
- CTNS (cystinosin, lysosomal cystine transporter)
- CMKLR2 (chemerin chemokine-like receptor 2)
- CTSZ (cathepsin Z)
- POMT2 (protein O-mannosyltransferase 2)
- S100A9 (S100 calcium binding protein A9)
- ITGB1BP2 (integrin subunit beta 1 binding protein 2)
- SPAM1 (sperm adhesion molecule 1)
- PLTP (phospholipid transfer protein)
- L3MBTL1 (L3MBTL histone methyl-lysine binding protein 1)
- MAPK8IP3 (mitogen-activated protein kinase 8 interacting protein 3)
- BAZ2A (bromodomain adjacent to zinc finger domain 2A)
- ICOSLG (inducible T cell costimulator ligand)
- RAD54L2 (RAD54 like 2)
- TGM2 (transglutaminase 2)
- CAMK4 (calcium/calmodulin dependent protein kinase IV)
- CLCA1 (chloride channel accessory 1)
- KPLCE (KPRP N-terminal and LCE C-terminal like protein)
- KIDINS220 (kinase D interacting substrate 220)
- DGAT1 (diacylglycerol O-acyltransferase 1)
- ADGRG1 (adhesion G protein-coupled receptor G1)
- IFI6 (interferon alpha inducible protein 6)
- DOC2B (double C2 domain beta)
- SPOCK2 (SPARC (osteonectin), cwcv and kazal like domains proteoglycan 2)
- ARC (activity regulated cytoskeleton associated protein)
- KLHL22 (kelch like family member 22)
- CRP (C-reactive protein)
- CHRNE (cholinergic receptor nicotinic epsilon subunit)
- MAGOH2P (mago homolog 2, pseudogene)
- MTHFR (methylenetetrahydrofolate reductase)
- GLRA1 (glycine receptor alpha 1)
- PHF1 (PHD finger protein 1)
- ANGPTL2 (angiopoietin like 2)
- NIPAL3 (NIPA like domain containing 3)
- STXBP6 (syntaxin binding protein 6)
- PRB4 (proline rich protein BstNI subfamily 4)

Decreased expression (100):
ZNF721, CYP2R1, NFKBIL1, AFAP1, CEBPA, ITGA5, TRIM21, RNF122, ARID3B, FAM131A, IL4R, ACADS, HOOK1, RIPK1, VPS50, TNFSF9, SLC25A23, GSTM5, TSPYL2, CHML, B3GNT3, ABCA11P, MBTD1, HLA-J, HP1BP3,
A4GALT, ZNF652, POLL, KEL, RFTN1, F3, AGMAT, PAIP2B, SLC68A1, PHEX, GTF2H3, UBQLN4, AHR, CRY2, BCORL1, DPY19L1P1, PIM2, ABHD18, SEMA7A, CAPN15, RARS1, GUSBP3, SNAI2, FKBP14, CDC42EP1,
RNF39, HDAC11, ARHGEF1, PIK3R2, MUC3A, WLS, DVL1, DUSP13B, BPGM, ZNF10, B3GNT4, ABHD17B, MCOLN1, ITGA10, TBC1D17, ST3GAL1, EPPK1, ALS2CL, NMU, ACBD4, H2AC14, DNTTIP2, BAHCC1, LIG3, STK25,
STAG3, ZNF862, OLFML3, RNF19A, NDST2, FBXO2, PRAF2, UGGT2, CCNO, PCDHA6, IFT140, XRCC2, ZBED1, TTC17, TMEM53, CPAP, VGF, GNAZ, EXD3, USB1, FOXI1, WDR91, SPON2, MCC, EHMT1

Gene list: phenformin-2312
